Set: ARID5A
Species: Homo sapiens
Database: Harmonizome dataset CM4AI KOLF21J CRISPRi Gene Perturbation Atlas
Description: AT rich interactive domain 5A (MRF1-like). Members of the ARID protein family, including ARID5A, have diverse functions but all appear to play important roles in development, tissue-specific gene expression, and regulation of cell growth (Patsialou et al., 2005 [PubMed 15640446]).[supplied by OMIM, Mar 2008] (NCBI Entrez Gene Database, 10865)
Set type: gene perturbation
Association: gene-gene perturbation associations by differential expression of gene A following perturbation of gene B
Measurement: gene expression by RNA-seq

Increased expression (210):
SLC6A18, RRAD, SKOR1, CES5A, GJB3, LRRC52, KCNJ5, GFAP, MYOM2, SSTR1, TM4SF5, PKP1, ABCC9, UCN, ROBO4, SIGLECL1, FBXL8, SCGB3A1, NXPH4, SLC35G5, TCAF2, OR13D1, TNFRSF9, NPR3, ANXA2R,
FXYD2, TMEM52B, NPC1L1, CLEC2A, DEFB126, ASCL5, TWIST1, PCDHGA12, SLC22A7, SLC28A2, TRIM42, SPINK13, LRRC63, HBZ, CRYGA, C2orf78, MAS1, IL17B, TEKTL1, STMN4, KRT80, CEACAM8, ADRB1, WNT16, C10orf53,
IMPG1, CCDC42, SPEM1, KY, TMOD4, LINC02268, AKAIN1, MINDY4B, MYMK, CLEC20A, CALHM5, STING1, CES4A, ASIC4, GDF7, GPR85, HPR, OR6C1, CIMIP1, MAGEB3, MTNR1B, ACOT1, FPR2, SBK3, IL31RA,
C3orf80, CXCL16, EXOC3L4, LSP1, KLRF1, ZAN, SLAMF1, PGC, TLR6, CACNA1S, TMPRSS11A, SLC7A9, SMIM17, GFRAL, CLEC7A, OR8H1, SMYD1, SIGLEC16, HSF4, MAGED4B, DMTN, NTN3, SLC6A20, PLCD4, SERPINB7,
MEIS1, KMO, SAMD5, P2RX6, TIPE2, TPSG1, ZNF784, CXCR6, DEFB107B, CALHM1, TREH, KNCN, HTR1A, COX6A2, KLHL6, CCL24, CCL27, C2CD4B, EVPLL, GAL3ST2, IL27, RP1, APOL5, TMEM86A, ASAH2,
SULT1C3, CIB3, MAGEA12, C4BPA, GOLGA8M, C4BPB, CFB, ITGAM, CIDEA, TGM4, SLX1A, SSX3, PHACTR3, CLCA2, TTC24, ACKR1, MGP, LMX1A, NUTM2D, LIMS3, SLITRK6, MT1M, DEFB134, PATE1, KCNJ15,
ZNF835, C9orf50, CCR6, SARS1, POFUT1, PPP2R5C, IFI27, H3C7, CORT, SH3BP4, CLTB, FMO1, HOMER2, CCDC69, RNF169, SDHAF2, SERINC3, PIGS, RBM5, PIP4K2C, TMEM232, B4GALT4, PDE8A, NUB1, GET1,
ECE1, HPD, HTT, CARD8, C10orf90, PCIF1, LDB2, XPO6, BTBD2, SEMA3E, RRP36, FOXP1, AK8, GAS7, TAS2R4, SLC1A2, KDM5B, H2BC10, MRPL58, TCOF1, PUM2, VPS13C, SLC22A31, CTPS2, DMAC2,
TMEM101, SPIDR, GORASP1, PKIA, PTPA, LAIR1, PRR36, RND2, NGDN, DEDD

Decreased expression (95):
- SIRAL1 (SIR2 antiphage like 1)
- GXYLT1 (glucoside xylosyltransferase 1)
- DPRX (divergent-paired related homeobox)
- TXNDC15 (thioredoxin domain containing 15)
- AQP4 (aquaporin 4)
- SHC4 (SHC adaptor protein 4)
- TSPAN18 (tetraspanin 18)
- MYOZ1 (myozenin 1)
- FAM133A (family with sequence similarity 133 member A)
- SGCG (sarcoglycan gamma)
- GALNT9 (polypeptide N-acetylgalactosaminyltransferase 9)
- SIDT2 (SID1 transmembrane family member 2)
- ZNF843 (zinc finger protein 843)
- ZNF347 (zinc finger protein 347)
- IFNAR2 (interferon alpha and beta receptor subunit 2)
- HHIPL2 (HHIP like 2)
- MEIOB (meiosis specific with OB-fold)
- ARSF (arylsulfatase F)
- C8orf74 (chromosome 8 open reading frame 74)
- KYNU (kynureninase)
- ICAM4 (intercellular adhesion molecule 4 (Landsteiner-Wiener blood group))
- FRMPD2 (FERM and PDZ domain containing 2)
- EPX (eosinophil peroxidase)
- ZBED6 (zinc finger BED-type containing 6)
- WFDC13 (WAP four-disulfide core domain 13)
- LOC124903233 (uncharacterized LOC124903233)
- MKX (mohawk homeobox)
- OR10AG1 (olfactory receptor family 10 subfamily AG member 1)
- PLEK2 (pleckstrin 2)
- LY96 (lymphocyte antigen 96)
- C1QL3 (complement C1q like 3)
- HAL (histidine ammonia-lyase)
- OVOL3 (ovo like zinc finger 3)
- CBLN3 (cerebellin 3 precursor)
- PRDM6 (PR/SET domain 6)
- FPR3 (formyl peptide receptor 3)
- THTPA (thiamine triphosphatase)
- FGF23 (fibroblast growth factor 23)
- ANO3 (anoctamin 3)
- SYVN1 (synoviolin 1)
- IGFL3 (IGF like family member 3)
- CNTF (ciliary neurotrophic factor)
- PSG9 (pregnancy specific beta-1-glycoprotein 9)
- MIX23 (mitochondrial matrix import factor 23)
- ESPN (espin)
- FRRS1L (ferric chelate reductase 1 like)
- OPN1SW (opsin 1, short wave sensitive)
- SNAPC1 (small nuclear RNA activating complex polypeptide 1)
- DKK2 (dickkopf Wnt signaling pathway inhibitor 2)
- EXOC6 (exocyst complex component 6)
- LTB4R (leukotriene B4 receptor)
- TM4SF18 (transmembrane 4 L six family member 18)
- PDE6D (phosphodiesterase 6D)
- KBTBD7 (kelch repeat and BTB domain containing 7)
- TMEM164 (transmembrane protein 164)
- AASDHPPT (aminoadipate-semialdehyde dehydrogenase-phosphopantetheinyl transferase)
- SRBD1 (S1 RNA binding domain 1)
- TTPA (alpha tocopherol transfer protein)
- RAP1B (RAP1B, member of RAS oncogene family)
- FAM219A (family with sequence similarity 219 member A)
- SLC5A3 (solute carrier family 5 member 3)
- PIMREG (PICALM interacting mitotic regulator)
- MYL12B (myosin light chain 12B)
- HNRNPA2B1 (heterogeneous nuclear ribonucleoprotein A2/B1)
- BTN2A2 (butyrophilin subfamily 2 member A2)
- DDX5 (DEAD-box helicase 5)
- EIF3I (eukaryotic translation initiation factor 3 subunit I)
- CYP19A1 (cytochrome P450 family 19 subfamily A member 1)
- CACNB4 (calcium voltage-gated channel auxiliary subunit beta 4)
- MTX3 (metaxin 3)
- CASP2 (caspase 2)
- DCTN6 (dynactin subunit 6)
- NCK1 (NCK adaptor protein 1)
- IFT81 (intraflagellar transport 81)
- RAB40A (RAB40A, member RAS oncogene family)
- CTF1 (cardiotrophin 1)
- PCDHA9 (protocadherin alpha 9)
- MDM2 (MDM2 proto-oncogene)
- POLR3G (RNA polymerase III subunit G)
- JRKL (JRK like)
- AMPD3 (adenosine monophosphate deaminase 3)
- ANKRD39 (ankyrin repeat domain 39)
- PTPN20 (protein tyrosine phosphatase non-receptor type 20)
- SYCE3 (synaptonemal complex central element protein 3)
- LMX1B (LIM homeobox transcription factor 1 beta)
- TGFB3 (transforming growth factor beta 3)
- KLK5 (kallikrein related peptidase 5)
- ZBTB49 (zinc finger and BTB domain containing 49)
- CDH2 (cadherin 2)
- SACK1F (scaffolding CK1 anchoring protein F)
- EIF4A2 (eukaryotic translation initiation factor 4A2)
- DDA1 (DET1 and DDB1 associated 1)
- ATPAF2 (ATP synthase mitochondrial F1 complex assembly factor 2)
- GALNT7 (polypeptide N-acetylgalactosaminyltransferase 7)
- SAFB2 (scaffold attachment factor B2)
